# BRD-K44100512_KIN001-043_LNCAP_24_h_3.33_um

Organism: Homo sapiens
Source: Harmonizome dataset LINCS L1000 CMAP Signatures of Differentially Expressed Genes for Small Molecules
Set type: small molecule perturbation
Association: gene-small molecule associations by differential expression of gene following small molecule perturbation
Measurement: gene expression by L1000 assay

Increased expression (48):
RAC2, IER5, GDF15, GALNT12, LMO2, SERPINB1, CTSS, IGFBP7, BST2, SLCO1B3, MMP12, ETS1, MET, IGFBP3, FXYD5, TARS1, TRIB3, CYP1B1, CYTL1, LCN2, ITM2A, WSB1, LGR5, 1060P11.3, SNAP25,
CFH, PSMB8, PYCARD, FNDC3B, CCND2, ARHGEF2, GSTP1, CD163, ICAM2, RTN3, CEBPB, TCEAL9, MFAP5, DDIT4, SPP1, AKR1C3, OLFM1, NPY1R, TF, CDKN1A, NTRK2, HMOX1, PSD3

Decreased expression (59):
- ADGRG6 (adhesion G protein-coupled receptor G6)
- BCL6 (BCL6 transcription repressor)
- KRT8 (keratin 8)
- NKX3-1 (NK3 homeobox 1)
- TNFRSF21 (TNF receptor superfamily member 21)
- MAN1C1 (mannosidase alpha class 1C member 1)
- TMPRSS2 (transmembrane serine protease 2)
- ID1 (inhibitor of DNA binding 1)
- SOX4 (SRY-box transcription factor 4)
- CYP4B1 (cytochrome P450 family 4 subfamily B member 1)
- NNMT (nicotinamide N-methyltransferase)
- NDRG1 (N-myc downstream regulated 1)
- SDC2 (syndecan 2)
- MLPH (melanophilin)
- COL13A1 (collagen type XIII alpha 1 chain)
- VNN1 (vanin 1)
- KLK3 (kallikrein related peptidase 3)
- NR3C1 (nuclear receptor subfamily 3 group C member 1)
- BTG1 (BTG anti-proliferation factor 1)
- IGF1R (insulin like growth factor 1 receptor)
- KRT15 (keratin 15)
- HLA-DRA (major histocompatibility complex, class II, DR alpha)
- HLA-DPB1 (major histocompatibility complex, class II, DP beta 1)
- ACP3 (acid phosphatase 3)
- BACE2 (beta-secretase 2)
- CD9 (CD9 molecule)
- DPYSL2 (dihydropyrimidinase like 2)
- GPM6B (glycoprotein M6B)
- COL6A1 (collagen type VI alpha 1 chain)
- NUP93 (nucleoporin 93)
- ITGA6 (integrin subunit alpha 6)
- WDTC1 (WD and tetratricopeptide repeats 1)
- TIMP3 (TIMP metallopeptidase inhibitor 3)
- RGS2 (regulator of G protein signaling 2)
- CA2 (carbonic anhydrase 2)
- COQ8A (coenzyme Q8A)
- SGK1 (serum/glucocorticoid regulated kinase 1)
- ETV1 (ETS variant transcription factor 1)
- BMP2 (bone morphogenetic protein 2)
- TUBA1A (tubulin alpha 1a)
- HLA-DQB1 (major histocompatibility complex, class II, DQ beta 1)
- RGS13 (regulator of G protein signaling 13)
- EMP2 (epithelial membrane protein 2)
- LAPTM4B (lysosomal protein transmembrane 4 beta)
- SRC (SRC proto-oncogene, non-receptor tyrosine kinase)
- ANPEP (alanyl aminopeptidase, membrane)
- TMX4 (thioredoxin related transmembrane protein 4)
- EFEMP1 (EGF-like fibulin extracellular matrix protein 1)
- TXNIP (thioredoxin interacting protein)
- TNC (tenascin C)
- SPDEF (SAM pointed domain containing ETS transcription factor)
- APPL2 (adaptor protein, phosphotyrosine interacting with PH domain and leucine zipper 2)
- MX2 (MX dynamin like GTPase 2)
- KLK2 (kallikrein related peptidase 2)
- VAMP8 (vesicle associated membrane protein 8)
- TCF4 (transcription factor 4)
- SERPINF1 (serpin family F member 1)
- HLA-DPA1 (major histocompatibility complex, class II, DP alpha 1)
- SORL1 (sortilin related receptor 1)
